Organism: Homo sapiens
Source: Harmonizome dataset Tahoe Therapeutics Tahoe 100M Perturbation Atlas
Set type: drug perturbation
Association: gene-drug perturbation associations by differential expression of gene following drug perturbation
Measurement: gene expression by RNA-seq

Increased expression (100):
HSP90AB1, SEMA3B, PPP1R15A, EZR, KRT8, CTNNB1, TRA2A, B2M, TMSB4X, MACC1, GOLGA4, PABPC1, EEF2, CALM2, EIF4A2, FXR1, KMT2C, RAD23B, SNX9, SET, DYRK1A, SCD, UBE2H, KMT2E, PCBP2,
SLC20A1, RBM39, HSP90B1, TM9SF3, MYH9, IGF2BP2, ELF3, RAB1A, BRD2, HSPA8, ACSL3, STT3B, XPO1, YWHAG, RHEB, ITGB1, RYBP, CCNL1, SUCO, PRPF40A, ZNF292, NPM1, CTNND1, KTN1, RPL14,
EIF4G2, LRRFIP2, LUC7L3, HNRNPDL, NEK7, NCKAP1, P4HA1, JMJD1C, CLIP2, OGA, TFG, ACTN4, SDC4, MTMR3, SLC2A1, CUL3, TMF1, SMG7, CALR, HNRNPA1, SF3B1, PDS5B, DSPP, VMP1, FNBP1L,
RRAS2, SPAG9, MYO6, SRRM1, DSCAM, ESYT2, HNRNPA3, PPP2R2A, MEF2A, ARHGEF12, B4GALT5, TOP2B, CYTH3, TMA7, KDM3A, CBFA2T2, ANLN, MED13L, RBM33, PGK1, CEP192, JAK1, ELF2, ANXA11, YWHAE

Decreased expression (100):
- FTL (ferritin light chain)
- MAML2 (mastermind like transcriptional coactivator 2)
- GAPDH (glyceraldehyde-3-phosphate dehydrogenase)
- RPL35A (ribosomal protein L35a)
- TPT1 (tumor protein, translationally-controlled 1)
- RPLP1 (ribosomal protein lateral stalk subunit P1)
- EHBP1 (EH domain binding protein 1)
- SNTB1 (syntrophin beta 1)
- IMMP2L (inner mitochondrial membrane peptidase subunit 2)
- CADPS (calcium dependent secretion activator)
- HSPA5 (heat shock protein family A (Hsp70) member 5)
- PKP4 (plakophilin 4)
- FRMD5 (FERM domain containing 5)
- CEMIP (cell migration inducing hyaluronidase 1)
- EGR1 (early growth response 1)
- PATJ (PATJ crumbs cell polarity complex component)
- PPDPF (pancreatic progenitor cell differentiation and proliferation factor)
- NKD1 (NKD inhibitor of Wnt signaling pathway 1)
- BCL2L1 (BCL2 like 1)
- NRP1 (neuropilin 1)
- RNF213 (ring finger protein 213)
- PTMA (prothymosin alpha)
- RAD51B (RAD51 paralog B)
- CD55 (CD55 molecule (Cromer blood group))
- ZBTB20 (zinc finger and BTB domain containing 20)
- DCBLD2 (discoidin, CUB and LCCL domain containing 2)
- RPL23 (ribosomal protein L23)
- GMDS (GDP-mannose 4,6-dehydratase)
- ANKHD1 (ankyrin repeat and KH domain containing 1)
- PARP14 (poly(ADP-ribose) polymerase family member 14)
- IER3 (immediate early response 3)
- PTPRK (protein tyrosine phosphatase receptor type K)
- GNAS (GNAS complex locus)
- TMSB10 (thymosin beta 10)
- FAT1 (FAT atypical cadherin 1)
- ETV6 (ETS variant transcription factor 6)
- NEBL (nebulette)
- H1-0 (H1.0 linker histone)
- RNF43 (ring finger protein 43)
- RPL28 (ribosomal protein L28)
- MX2 (MX dynamin like GTPase 2)
- FTH1 (ferritin heavy chain 1)
- PLSCR1 (phospholipid scramblase 1)
- GPHN (gephyrin)
- PARD3B (par-3 family cell polarity regulator beta)
- IFIH1 (interferon induced with helicase C domain 1)
- CDC42BPA (CDC42 binding protein kinase alpha)
- TRAPPC9 (trafficking protein particle complex subunit 9)
- PRELID2 (PRELI domain containing 2)
- RUNX1 (RUNX family transcription factor 1)
- RIGI (RNA sensor RIG-I)
- SMURF2 (SMAD specific E3 ubiquitin protein ligase 2)
- RPS25 (ribosomal protein S25)
- NHSL1 (NHS like 1)
- CDK13 (cyclin dependent kinase 13)
- DLG1 (discs large MAGUK scaffold protein 1)
- SLC38A2 (solute carrier family 38 member 2)
- SP100 (SP100 nuclear body protein)
- WWOX (WW domain containing oxidoreductase)
- ZBTB38 (zinc finger and BTB domain containing 38)
- VPS13B (vacuolar protein sorting 13 homolog B)
- TRPS1 (transcriptional repressor GATA binding 1)
- KCNH8 (potassium voltage-gated channel subfamily H member 8)
- EPB41L1 (erythrocyte membrane protein band 4.1 like 1)
- LOC112694756 (uncharaterized LOC112694756)
- CPEB4 (cytoplasmic polyadenylation element binding protein 4)
- ID1 (inhibitor of DNA binding 1)
- EXOC4 (exocyst complex component 4)
- NUP98 (nucleoporin 98 and 96 precursor)
- ZNRF3 (zinc and ring finger 3)
- ATRX (ATRX chromatin remodeler)
- INTS6 (integrator complex subunit 6)
- HM13 (histocompatibility minor 13)
- PDE4D (phosphodiesterase 4D)
- ADNP (activity dependent neuroprotector homeobox)
- USP34 (ubiquitin specific peptidase 34)
- EIF2S2 (eukaryotic translation initiation factor 2 subunit beta)
- CYB5B (cytochrome b5 type B)
- HLA-A (major histocompatibility complex, class I, A)
- BACH2 (BACH transcriptional regulator 2)
- CUX1 (cut like homeobox 1)
- RPLP0 (ribosomal protein lateral stalk subunit P0)
- RPL19 (ribosomal protein L19)
- TXNIP (thioredoxin interacting protein)
- PERP (p53 apoptosis effector related to PMP22)
- SLC12A2 (solute carrier family 12 member 2)
- FBXW7 (F-box and WD repeat domain containing 7)
- PCSK5 (proprotein convertase subtilisin/kexin type 5)
- HMGB1 (high mobility group box 1)
- BABAM2 (BRISC and BRCA1 A complex member 2)
- DACH1 (dachshund family transcription factor 1)
- ZNFX1 (zinc finger NFX1-type containing 1)
- SHANK2 (SH3 and multiple ankyrin repeat domains 2)
- DIAPH2 (diaphanous related formin 2)
- MAN1A1 (mannosidase alpha class 1A member 1)
- EGFR (epidermal growth factor receptor)
- LRPPRC (leucine rich pentatricopeptide repeat containing)
- RPS11 (ribosomal protein S11)
- RPS5 (ribosomal protein S5)
- ATG7 (autophagy related 7)

Gene list: Indacaterol (maleate)_SW1417
Indacaterol (maleate) perturbation in SW1417 cell line (Tahoe Therapeutics)
